KMT2D
Homo sapiens, Harmonizome dataset LINCS L1000 CMAP CRISPR Knockout Consensus Signatures

lysine (K)-specific methyltransferase 2D. The protein encoded by this gene is a histone methyltransferase that methylates the Lys-4 position of histone H3. The encoded protein is part of a large protein complex called ASCOM, which has been shown to be a transcriptional regulator of the beta-globin and estrogen receptor genes. Mutations in this gene have been shown to be a cause of Kabuki syndrome. [provided by RefSeq, Oct 2010] (NCBI Entrez Gene Database, 8085)

Link: https://ncbi.nlm.nih.gov/gene/8085
Set type: gene perturbation
Association: gene-gene associations by differential expression of gene A following perturbation of gene B
Measurement: gene expression by L1000 assay

Increased expression (248):
PEG10, HSPA1A, CHAC1, BASP1, HMOX1, TENT5A, TFPI2, SCGB1D2, CDC25B, ASNS, RND3, ZNF586, PITX3, OXTR, CDV3, SNAP25, IFIT1, DEPTOR, MGLL, PODXL, CKM, PLK2, PTN, NAV2, ASS1,
UCP2, SCG5, IER5, DYNLL1, SCGB2A1, ZIC1, PENK, PROM1, DKK1, NRCAM, ANK2, NARS1, GNAS, IRS2, LRIG1, EGR1, RFTN1, SLC5A6, AKAP8, MBD1, ADAMTS5, MYBPC1, KLHL41, GARS1, TRIP6,
BRD4, RAD23B, FOLR1, CRYAB, BTF3P11, GATAD2A, SCUBE2, TNNT1, RRS1, ACTA1, ADAMTS1, GREB1, INPP4B, SCGB2A2, FLRT3, ISG15, MYL1, HSPA5, IFRD1, FXR1, DNAJC12, PRPF4, SERPINB8, TNNC1, SGCE,
RTN2, ANKRD11, HSPA8, CFB, ZBTB18, TNFRSF10B, SLC39A6, TPBG, ARMCX2, MOK, CHRNA1, TIMM9, TNNC2, DNAJC2, PFKM, MYL11, SLC7A5, STMN2, DDAH1, ESF1, PELI1, LTF, CALB1, BST2, ELAPOR1,
STC2, MYH3, ZNF91, TNNI1, GAB2, AKAP8L, PABPC4, ALDH7A1, KRT14, GOLGA8A, NXF1, SLN, TSPYL5, SERPINB2, NAA15, TTN, CHD7, NAV3, HSPH1, ADRB2, NPY, EIF5B, GRIA2, ATP5MJ, ZEB1,
KPNA2, ARL4A, MYC, TARS1, CLK4, H2BC5, RABGGTB, AMOTL2, HIRA, ACTC1, CHI3L1, TIPARP, SIK3, RIPK2, GDF15, GABRP, PTP4A1, S100A6, GADD45A, GPX7, IARS1, SMURF2, ROCK2, DNAJA1, FLNC,
YARS1, CDKN1A, LRRN3, MARCKS, NEDD4L, MYL2, PDE4DIP, AREG, NEAT1, BIN1, IRX5, SLC7A11, TBL1X, FTH1, GNG11, AMIGO2, CLDN3, NOP56, FAM110B, SLC36A1, TIMM22, TMPRSS4, PSMD2, IFI44, RGS4,
TAC1, WWC1, RCAN1, LSM5, STUB1, OXA1L, ARMCX1, CDR2L, GPR88, MYBPC2, PARP6, RRAGC, MPPED2, MYOZ2, TNNI2, RTN3, SST, SPRY4, LARP1, CAPN3, XK, CUX1, PAEP, CDC20, EFNB2,
ASRGL1, MYOF, NOP16, VTCN1, CTH, RET, POSTN, HSPA9, BOP1, FHL2, CHST2, PSAT1, CLSTN2, ETF1, MALT1, CSRP3, E2F2, EIF3F, PPP1R15A, IFI44L, PUM3, KDM2A, TCL1A, NCDN, RRP12,
TSLIG3A, MICAL2, SQSTM1, CAND2, TTC39A, ASCL1, PAX5, MAB21L1, DNAJC7, USP47, IRS1, KLK5, CORO2B, MYT1L, NMNAT2, SMPX, FBXL12, PFN2, TRAPPC3, H2BC21, SRRM2, TSC22D2, SLC2A5

Decreased expression (250):
FGFR3, LYZ, CSTA, AKR1B10, HOPX, SELENOP, CLEC2B, TMEM45A, KRT13, GPX2, SPARC, CAMK2N1, SLC6A8, TFPI, S100A8, KRT6A, RARRES2, ALDH1A1, AQP3, CD9, COXFA4L2, CEACAM6, BGN, UGT2B28, AEBP1,
GSTA1, KRT18, PRF1, SPRR1B, ADM, NDRG1, CXADR, GZMK, TSPAN13, GZMA, RNF128, S100A2, C1QA, F2RL1, SNX10, NELL2, ALDOC, INSIG1, DHRS3, HSD11B1, ACKR3, C1R, EGLN3, CEACAM5, F2R,
RPA3, S100A9, CTSS, CYP3A5, TMT1A, PFKL, C1QB, CRIP2, LGALS4, LPAR6, SERPINF1, TMEM14A, SDC4, NRN1, APOBEC3G, HBB, ENO2, RPS4Y1, SPINT2, SPRR3, NPTX2, SERPINB3, KRT8, SSBP2, WNT5A,
NKX3-1, MYH11, TYROBP, CHEK2, SREBF1, DUOX2, C7, DCXR, CFI, RAB20, MDFIC, ANG, GSTO1, SCNN1A, GALNT12, CCL5, GSTA4, ADIRF, AKAP7, THBS2, EPHX1, KLRB1, GPR65, TNFSF10, RAB25,
MAOA, KLRK1, AHNAK2, KRT19, CASP10, PRKCH, SCGB1A1, KRT15, SCD, DMAC2L, NDN, CFH, CES1, CCR5, C1RL, CDH1, SPRR1A, DHCR24, IQGAP2, TSPAN6, A2M, CD99, LY6D, RRAGA, ACP6,
MAFB, CAV2, DCK, CFD, NHERF1, OPHN1, JUP, ST6GAL1, AOC3, SERINC5, KMO, ASPN, VCAM1, IKBKE, MARCKSL1, ADORA2B, NKG7, SKAP2, BNIP3L, SDC1, IRF6, GLTP, STEAP1, NTS, CLCA1,
SERPINB6, HILPDA, SORD, CA9, IMPA2, PTPRN2, ARHGDIB, DPYSL3, HPGD, CASP2, PLN, TCEA2, TMSB15A, LAMA4, GCLC, CARHSP1, CDH3, ADH1B, HYAL1, CD14, CLCA2, GZMH, SYNPO, EFNA1, NR0B1,
F8, ARPC5, HLA-DRA, NMU, SERPINA1, MMP11, ELF3, COL18A1, CST3, MGP, RPS5, GAA, CTSK, SLAMF7, TIMP3, HS3ST1, SERPINB9, CLDND1, CP, IRF2, SLC35A5, CD2, CREBL2, INSIG2, MANSC1,
IDH2, DSP, RALB, PLS3, KYNU, MGST3, COLEC12, AKR1C1, HMGB3, HPF1, SPAG4, MTMR11, FCER1G, ALDH1A3, FLOT2, BCL11B, AK4, CLEC7A, CCDC92, PPL, TXNIP, PLSCR4, HMMR, TUBB6, SLC2A4RG,
PCNA, ALOX5, NEIL3, MYO1D, IFT52, CCR1, PIGP, JPT2, ADH1C, OLFM4, SELENBP1, FERMT1, FRZB, ORAI3, GIPC2, APOL1, HDAC1, WASHC3, CCL4, H1-10, CEL, ANXA10, CBR4, MAF, RAPGEF5
